Gene set: Tosufloxacin-2000 mg/kg in CMC-Rat-Liver-3d
Species: Rattus norvegicus
Database: Enrichr library DrugMatrix
Set type: genes differentially expressed in rat or human cells and tissues after a compound
Resource: https://ntp.niehs.nih.gov/drugmatrix/

Up-regulated or higher (286):
CES5, Ethe1, Tnfsf12, Fetub, Vegfa, Papss2, Stmp1, Phb2, Prdx4, Gys2, Rab11a, Tmem50a, Mrpl28, Bet1, Cmbl, Fahd2a, Stac3, Jade1, Hpn, Stat2, Slc2a5, Erlin1, Fabp1, Eif4a1, Hsd17b6,
Hsd17b2, Dusp11, Camk1, Vtn, Pnrc2, Usp18, Hdip1, Cbr4, Slc22a1, Apoa2, Txnip, Qprt, Pgcka1, HSD3B, Glyatl2, Spcs3, F10, Cyp1a2, Cops9, Asgr2, Slc25a10, Rnf139, Pck1, Gjb1, Hadh,
Cpt1a, Wfdc2, Slc2a2, Zfp354a, Amacr, Rreb1, Stt3b, Nipsnap1, Il6r, Mpc1, Hnrnpm, Enpep, Hp, Mat2b, Acsl4, Baz1b, Rps3a, Acadm, Nudt16l1, Ccdc126, Sar1b, Luc7l2, Slc37a4, C5h1orf50, Upb1,
Nipsnap3a, Herpud1, Pfdn5, Npm1, Dsp, Furin, Rnd2, Pon1, Nr1i2, Inmt, Psmb7, Slc25a25, Gchfr, C2, Mrpl9, Xylb, Mrpl32, Pdia4, Usp33, Asgr1, Sephs2, Gc, Uba2, Tbca, Stbd1,
Cnn3, Selenoh, Col18a1, Reln, Ugp2, Laptm4b, Fndc3a, Wbp2, Med25, Ptgr1, Alcam, Zfand6, Sds, Slc10a1, Pigr, Bri3, Gstp1, Yrdc, Nrbp2, Hnrnpk, Serpina11, Cyp51, Grpel1, Gucy1b2, Mat1a,
Tmed7, C5l1, Pyroxd2, Ca5a, Ctsl, Ctsf, Tgoln2, Ddc, Naxe, Rfc1, Rbp1, Urod, Eef2, Cyp2e1, Itih4, Fabp7, Lrp11, Fgf9, Mtss1, Rnf19a, Mbl1, Nfib, Ndufb11, Abhd14b, Yipf5,
Mpnd, Eif5, Fkbp1a, Mtarc2, Hacl1, Pemt, Gnmt, Abhd2, Os9, Tmem223, Rpl12, Impa1, Dmgdh, LOC679725, Tyrobp, Prodh2, Foxa2, Tmem256, Urah, Sult1e1, Aldh3a2, Bola1, Retreg1, Washc3, Ube2b,
Stx5, Proc, RGD1565889, Rpl10a, Sorbs1, Rbbp7, Tmt1a, Ivns1abp, Slc25a33, Rps19, Gsta2, Ltap1, Sult2a1, Isca2, C5h1orf210, Adora3, Hprt1, Aadac, Rab29, Nherf1, Tarbp2, Cdip1, A2m, Uox, Slco2b1,
Trpm7, Snrnp25, Thada, Selenow, Rnls, Cela1, Selenof, Rpsa, Tmem218, Nlgn2, Cr1l, Rnf128, P4hb, Trak1, Apcs, Rps17, Cldn3, Psme1, Ap2m1, Cnppd1, Fmo5, Cops4, Lamtor2, Cdc50a, Cyp2a2,
Gne, Cyp7a1, Ftcd, Plpbp, Pgrmc1, Src, Cpq, Pfkfb1, Enpp2, Tspan12, Rps20, Lamp1, Rps6, Pccb, Ugdh, Ndufa5, Cept1, Slc46a1, Kdelr2, Rpl39, Hao2, Hmgcs1, Fmo1, Kat2b, Apoe,
Babam2, SULT1C1, Dnpep, Serpina10, Auh, Dpys, Use1, Ubl3, Grhpr, Fcgrt, As3mt, Nme3, Txn1, Lmbrd1, Cdo1, Hsd3b7, Slc22a18, Srd5a1, Slc38a3, Cyb5a, Haao, Serpina3n, Abcc2, Cd302, Mtarc1,
Decr1, Rps10, Tns1, Ammecr1l, Ankrd46, Canx, Gadd45a, Emc3, Tmed10, Plbd2, Rpl10

Down-regulated or lower (314):
Aadat, Aasdhppt, Abcb11, Abcb6, Acaa2, Acads, Acat1, Acly, Acox2, Acsl5, Acss2, Adh1c, Adhfe1, Adipor2, Agpat2, Ahcy, Akr1a1, Akr1d1, Alb, Amfr, Ang, Apoa1, Apoa5, Apoc1, Araf,
Arg1, Arl6ip5, Atp1b1, Atp5f1a, Atp5f1c, Atp5f1d, Atp5mc1, Atp5mc2, Atp5mc3, Atp5po, Avpr1a, Azgp1, Baat, Banf1, Bkgd, Bmal1, Bsg, C18h18orf32, C3, C4bpa, C9, Ca3, Cavin3, Cbs, Ccl6,
Cd14, Ces1c, Cfi, Chka, Ciao2a, Cideb, Cisd1, Clpx, Clta, Comt, Copb2, Cops2, Cops6, Cox5a, Cox7b, Cp, Cpb2, Creg1, Crot, Csad, Cth, Ctsh, Cxcl12, Cycs, Cyp2c11,
Cyp2c22, Cyp2c6, Cyp3a18, Cyp3a23-3a1, Depp1, Dexi, Dhrs3, Dlat, Dnajc3, Dpyd, Dus1l, Dusp3, Dynlt3, Echdc1, Eci3, Eef1b2, Ehhadh, Ei24, Eif2s1, Eif4e, Enpp3, Erap1, Erp29, Esd, Etfb,
Fads2, Fam120a, Fam91a1, Fasn, Fbxo9, Fbxw5, Fgb, G0s2, G6pc1, Gabarap, Gadd45gip1, Gars1, Gbe1, Gck, Gckr, Gclc, Gda, Gdi2, Gldc, Glod5, Glrx3, Gls2, Glul, Gstm1, Gsta3, Gstt3,
Guk1, Hibadh, Hikeshi, Hmga2, Hrg, Hsd17b10, Hspa5, Hspa8, Hspb8, Hspe1, Iah1, Ibsp, Id2, Inhbe, Insig2, Ip6k1, Itih3, Jun, Kcna2, Kctd6, Kynu, Lactb2, Ldha, Ldhal1, Lgalsl,
Lipc, Litaf, Lman1, LOC120101643, LOC685548, Lsr, Lypla1, Mag, Mal2, Man1a1, Map2k5, Mcee, Me1, Mgat3, Mgst1, Micos10, Mif, Mrpl15, Mrpl16, Mrpl41, Mrps14, Mrps16, Mrps28, Mrps35, Mrps7,
Msrb1, Mst1, Mvd, Mvk, Napa, Ndufaf8, Ndufb5, Ndufb7, Ndufv2, Nfe2l2, Ninj1, Nit1, Nit2, Nme2, Nop10, Notch2, Nr1h3, Nr1h4, Nsdhl, Nubp1, Nudt4, Osgin1, Otc, Pabir1, Pah,
Parp16, Pcca, Pdia3, Pdlim1, Pecr, Pex5, Pgam1, Pgk1, Pgrmc2, Phlda3, Pitpnb, Pklr, Pmpca, Pmvk, Pnrc1, Pole4, Popdc2, Ppa1, Ppdpf, Ppp1r3c, Ppp2cb, Prdx1, Prodh1, Psma1, Psma4,
Psma5, Psmb3, Psmb4, Psmc4, Psmd13, Psmd4, Psmg1, Pts, Pxmp2, Rab38, Ran, Rarres2, Rdh7, Retsat, Rexo2, RGD1309362, RGD1561181, RGD1564906, RGD1565157, Rida, Rnase4, Rnf8, Rpl32, Rpl6, Rps8,
Rrbp1, Rtcb, Samm50, Sccpdh, Scp2, Sdhb, Sdhd, Secisbp2l, Selenbp1, Selenop, Serp1, Serpina3c, Serpina3m, Serpind1, Serping1, Sert1, Shmt2, Sigmar1, Slc16a1, Slc19a2, Slc25a3, Slc34a2, Slc38a4, Smad5, Smim14,
Smpd1, Snw1, Snx3, Sod2, Sparc, Sqor, Ssna1, Suclg1, Sumo3, Tacr1, Taldo1, Tfrc, Timm8a1, Tm4sf4, Tmem147, Tmem150a, Tmem176a, Tmem183a, Tmem205, Tmem97, Tmpo, Tpt1, Trap1, Tsc22d1, Tsku,
Tst, Ttc13, Ttn, Tubb4b, Txndc15, Ube2l6, UGT1A6, Ugt2b15, Vdac3, Xpc, Yars1, Ybx1, Zfp36l1
